Gene set: BRD-K73126584
Species: Homo sapiens
Database: Harmonizome dataset LINCS L1000 CMAP Chemical Perturbation Consensus Signatures
Set type: small molecule perturbation
Association: gene-small molecule associations by differential expression of gene following small molecule perturbation
Measurement: gene expression by L1000 assay

Increased expression (253):
CSK, STIMATE, TAF5L, ASIC2, CACNA1D, GOLGA8A, PYGB, LRRC40, ZNF337, MIA3, LIMK2, PRND, PLA2G2D, ZMPSTE24, ENTPD6, MTCL2, UBE2O, TRIM33, DEPDC5, BCL7A, ATP2B2, MAPK1IP1L, SFXN1, ZBTB44, DCAF15,
GMNN, GYG1, H2AC25, KCND2, HERC5, NAA50, RHBDD3, CILP, CHTOP, PMS2P5, SF3A2, POLR2J4, PPIP5K1, GPSM2, COX5A, LAT2, HEATR6, CADPS2, MISP, EOGT, VAV1, DDRGK1, CNOT6, THOC5, KMT2B,
TTC19, SASH3, GPNMB, PPP1R17, MTMR9, ZNF200, NDUFB2-AS1, MTCH2, KDM5C, HOXC6, MYT1, RUNX3, SIM2, SHCBP1L, ARID5A, CFAP69, SRSF11, NFYC, DOCK3, SRPRB, MRPL4, CTSW, ZNF629, KRT8, FURIN,
RBM38, SMG7, SNRNP35, KIAA0319, DDX4, HOXD9, FAHD2A, OLIG2, DPP6, SEC24C, ANXA9, NF2, SMARCB1, NUP133, PIN1, DMRT1, RNF31, DEDD, TCP11, MDH2, SFPQ, USP22, PPCDC, POMZP3, RNF2,
STAG3, HECTD4, AOC3, ASF1B, SHC3, INTS1, PSME3, DHPS, SLC6A2, AKAP10, RPP38, E2F3, PATZ1, BCL2L1, SP4, ASCC2, EIF2S1, UBXN6, SPOCK1, MAML1, FEN1, ZCCHC10, POLR2A, MME, CNNM3,
PRMT2IP, BRD1, TNFRSF9, SQOR, RANBP3, CSPP1, VAV3, AHCY, MAPKAPK3, GMPR, YJU2B, STXBP5L, SMNDC1, PGK2, NOP56, CAMSAP2, IZUMO4, TRAPPC9, RRM2, SCN2A, DENND3, CCNE1, CHD3, INTS15, EIF4ENIF1,
DENR, STAT4, TOP3A, TRIM66, BRD4, RGS13, SMARCD2, POLR1D, ZNF45, PCLO, CLEC2D, UPK3B, DNAJB12, IP6K1, FAAH, TIMM9, GPR17, PDSS2, ATP5F1D, KRAS, ZBTB48, ABCF3, ADAM29, PHLDA2, NSD1,
MAZ, THOP1, AKIRIN1, APOD, ETF1, PMS2P3, NOC4L, NEK4, TSPYL2, TTC12, TOP2B, ZMYM2, AMIGO2, SH2D2A, SEC61G, SRRT, WT1, GGA3, TRAPPC14, UBQLN3, UBP1, MORC2, CHIT1, MUC1, AOX1,
WDR73, RASL12, LPIN2, CD81, INPP5B, PRKCSH, CYFIP2, ZNF562, USP32P2, SLC24A3, GAPVD1, NOL4, ALDH5A1, KPNA2, RAD54L2, RBM25, TBL2, DROSHA, RNF40, ADAP1, CBX3, VSIG10, GMEB1, TRAPPC2, MASP1,
NARF, ZPBP, SYT17, GCAT, PSG1, ZNF266, PRF1, MCM7, TBC1D10B, SPECC1L, MLF2, RASAL1, COL4A4, RNF187, DMTN, NPR1, ERGIC2, KIF3A, MIR124-1HG, PLA2G7, TSNAX, CHD8, CYRIA, DZIP1, CELF1,
RECQL5, SRSF6, XAB2

Decreased expression (198):
PAPSS1, FCGRT, PDS5A, SEM1, ITPRID2, VIM, PJA1, PPP2CB, MAN2A1, TBCA, KRCC1, H2BC9, ITGB1, SPTLC2, SPTLC1, CDK2, TBC1D19, MTO1, SEPTIN2, CHMP3, HLA-C, PER3, PDK1, KRT37, SERPINI1,
ADD3, FN3KRP, FEZ2, NUDT3, CD34, UBE2A, ATRAID, GNB1, CTNNA1, BDH2, AP3B1, NHERF2, UTP25, CALML3, OLFML2A, NPR2, ARMCX2, PDIA4, VAMP3, BST1, SCP2, TMEFF1, SMARCAL1, RET, SOX9,
ARHGEF5, POT1, CYTL1, NECAP2, BHLHE40, ARMCX3, SPG21, KLF8, KRT75, SERTAD2, PIH1D1, ATF6, DAD1, DCAF17, MYLIP, SHB, ZNF395, ERLIN1, UBR7, DOCK1, NCK1, AHCYL2, MS4A2, TSPAN3, RTCA,
HOXA2, CLEC2B, DNMBP, PTTG1IP, SLC2A3, DLG1, ZNF175, YWHAH, STAM, DUSP11, FNDC3B, RSU1, EMP3, SPATS2L, HTN1, STAB2, RNF5, KRTAP1-1, RXRG, FOXC2, FTL, DRD3, CYB5A, HDAC2, MED17,
SOX11, CREG1, TIMP3, MYEF2, HSPA1A, HP1BP3, TUBB1, IL11, ZNF638, ZMAT4, BCCIP, OSBPL1A, TAS2R10, TBC1D1, GUF1, CHMP2A, HACD1, NDFIP1, PIBF1, MXI1, PADI4, FZD7, DNASE1L1, GLT8D2, PIGG,
NCBP1, ISCU, ZC4H2, PJA2, ADK, AMELY, GDNF, PGF, TAPBPL, MDH1, H2BC14, ITGA2, PCBP1, HCRTR1, RGS4, NIN, NEDD4, TRIP11, DNAJA1, CDC123, TRMT61B, MYO1B, XRCC4, ZNF189, HOXA4,
ANKRD1, TFG, KDELR3, HMGCR, DCTD, SRGN, RGS19, TM6SF1, CACYBP, QDPR, PLPBP, MAG, KCTD12, TMEM204, KLF2, RAB11A, TPK1, TENT5A, ALDH6A1, GPR20, VCAM1, ERAP1, NUP205, SMU1, BTG2-DT,
FLOT1, TAS2R7, SIGLEC6, CYP7A1, SLC39A2, SAP30, LOC730101, STX2, TM4SF1, MAPK14, HLA-B, PSMD10, OR7C1, APAF1, BEX4, SDF4, CWF19L1, PSMB9, PPWD1, KDR, GLIPR1, CMA1, DLGAP5
